Set: CPC005 A375 6H-dipivefrin hydrochloride-10.0
Species: Homo sapiens
Database: Enrichr library LINCS L1000 Chem Pert
Set type: genes differentially expressed after treatment with a drug or compound
Resource: https://clue.io/

Up-regulated or higher (41):
HLA-DRA, KLK10, INPP1, UTP25, HSP90AA1, BAZ2A, APMAP, CPNE3, PLXDC1, ASIC2, CMPK1, GAPVD1, PPIL2, BLOC1S1, KCNJ12, PUM2, CLIP1, MTCL1, CD8B, GOLGA2, P2RY13, ZNHIT6, CACTIN, NPM1, MEAK7,
LAX1, ARHGEF6, ADRA2A, OLFML2B, RACK1, HSD17B12, NPR2, BIRC5, GNAI3, LPAL2, GHITM, ADCK2, ARHGAP35, GABRA4, DDX19A, ZNF787

Down-regulated or lower (25):
- CYP2A7 (cytochrome P450 family 2 subfamily A member 7)
- CCDC30 (coiled-coil domain containing 30)
- NFATC4 (nuclear factor of activated T cells 4)
- BTD (biotinidase)
- CDC40 (cell division cycle 40)
- CIB2 (calcium and integrin binding family member 2)
- IDUA (alpha-L-iduronidase)
- ABCG1 (ATP binding cassette subfamily G member 1)
- CDH3 (cadherin 3)
- ATP2B3 (ATPase plasma membrane Ca2+ transporting 3)
- IGFBP1 (insulin like growth factor binding protein 1)
- DOCK2 (dedicator of cytokinesis 2)
- CDSN (corneodesmosin)
- FZD7 (frizzled class receptor 7)
- CLEC4M (C-type lectin domain family 4 member M)
- RELB (RELB proto-oncogene, NF-kB subunit)
- NALF2 (NALCN channel auxiliary factor 2)
- KDM4B (lysine demethylase 4B)
- CDK5R1 (cyclin dependent kinase 5 regulatory subunit 1)
- HDGFL3 (HDGF like 3)
- FOXG1 (forkhead box G1)
- KIF5C (kinesin family member 5C)
- KLK13 (kallikrein related peptidase 13)
- ANXA7 (annexin A7)
- CYLD (CYLD lysine 63 deubiquitinase)
